Silenced gene: PPP1R12C
Species: Homo sapiens
Database: CM4AI KOLF21J CRISPRi Gene Perturbation Atlas, Harmonizome

Up-regulated genes (230):
AADACL4, ABCA8, ABCC12, ACP6, ADAM29, ADH4, ALDH3B2, ALG10B, ALKBH4, ANKRD55, APOBR, ARFGEF3, ARLN, ARMCX5-GPRASP2, ARMH2, ASIC3, ATP6V0C, AVPR1A, BNC1, C11orf87, C2CD4B, C9, CALCOCO1, CCDC170, CCDC187,
CCL26, CCR8, CD34, CD8B, CDCA8, CERKL, CERS3, CES4A, CHRNB3, CHTF8, CLCA4, CLEC1A, CMKLR1, CNTN6, COMMD1, CPHXL, CSPG4, CTXND2, CXCR5, CYP2A6, CYP4F22, DBF4, DDX60, DENND2A, DLX3,
DMRTB1, DNAJB13, DNAJC5G, DRD2, DYNAP, EFCAB8, EGR2, EIF2B2, ENTPD3, EP400, ERFL, ERVW-1, ETV3L, FAM168B, FAM229A, FAM90A26, FCER2, FHIP1A, FMO2, FOXI2, FRK, GAGE10, GJB3, GLCE, GOLGA6B,
GOLGA8T, GP1BB, GPD1, GPR34, GPRC6A, GSK3A, GUCY2F, GZMM, H2AC12, H3C14, HAL, HCRTR1, HDAC9, HGD, HIGD1C, HRG, HTR6, HUNK, HYI, IBSP, IFI27L2, IFI6, IL21R, IL5, IMPG2,
IPMK, IQUB, IRF4, KCNG2, KCNQ2, KCTD10, KCTD4, KIAA1549L, KIF21A, KLK11, KLK15, KLK6, KRT80, LEFTY2, LGALS7B, LOC122319696, LOC728743, LRCOL1, LRRC3, LRRFIP2, LY6G6F, MAMDC4, MEGF9, MEIG1, MMP1,
MMP3, MPP1, MS4A10, MS4A4E, N4BP2L2, NALCN, NAT2, NFIB, NKPD1, NME7, NPFF, NPY2R, NR0B1, NUTM2A, NXPH4, NYX, ODAPH, OIT3, OLFML1, OR1K1, OR51M1, OR5P3, ORM2, OST4, OTOS,
PADI4, PCDHB13, PCDHGB4, PDGFRA, PDIA2, PGBDF, PGR, PIK3C2B, PLEK2, PRAM1, PRKAR2A, PTGDR, PTGS2, PXDC1, RAB3A, REP15, RHOJ, RNF19A, ROBO2, ROPN1B, RORC, RPL3L, RPS26, SERTM2, SIAH3,
SIX2, SLC26A9, SLC2A7, SLC8B1, SLCO2B1, SMIM22, SMIM32, SMPD3, SNCB, SNRNP70, SOSTDC1, SPACDR, SPINT4, TACR1, TAS1R2, TCAF2, TCERG1L, TCIM, TDRD9, TENM2, TGM1, TLE6, TLR7, TMCO1, TMEM138,
TMEM179, TMEM217, TMEM235, TMEM255A, TMEM265, TMEM38B, TOP6BL, TP53AIP1, TRADD, TRIM5, TRPM8, UBQLN2, UPF2, UPF3A, USB1, UTS2, VSTM2A, WDR83, WEE2, WNT11, WNT16, WNT2, YIPF5, ZBTB25, ZBTB45,
ZCCHC18, ZNF471, ZNF804A, ZPLD1, ZXDB
